Organism: Homo sapiens
Source: ChEA3 benchmark signatures
Content: genes that go down after a single transcription factor is knocked out, knocked down or overexpressed (GEO study)

Genes (181):
ABCC1, ABCC2, ABCG2, ACKR3, ACOT13, ACOT4, ADM, ADSL, AKR1B10, AKR1C1, AKR1C2, ALAS1, ALDH3A1, ALDH3A2, AMN1, AMOTL2, ANGPTL4, ANKRD33B, ANKRD39, AP1M2, ASF1A, ASL, BAX, BCCIP, BCL2A1,
BIRC3, BMAL2, BOP1, BRIX1, BYSL, C1S, CBR1, CBR3, CCN1, CCNE2, CCNYL1, CEBPB, CES1, CLDN12, CPLX2, CYP4F11, CYP4F3, DIO2, DPAGT1, EFHD2, EID2B, EMG1, EXOSC8, F2RL2, FAM216A,
FBXW10, FOSL1, FTH1, FTSJ1, G6PD, GCLC, GCLM, GCNT2, GEM, GFPT2, GLA, GPAT3, GPX2, GPX3, GREM1, GSR, GXYLT1, HJURP, HKDC1, HMGA1, HMOX1, HTATSF1P2, ILF3-DT, INA, INHBB,
IPO4, ISG20, KRT80, LAMC2, LIAS, LINC00973, LONP1, MAFG, MAP2, MAP3K14, ME1, METTL21A, MIR100HG, MLLT11, MRPL15, MRPS30, MRPS34, MSC, MTG1, MTIF2, NAMPT, NCF2, NEIL3, NFE2L3, NFKB2,
NKIRAS1, NMRAL2P, NOLC1, NORAD, NPM3, NQO1, NQO2, NR0B1, NRCAM, NUP155, NXN, OSGIN1, OTUD6B, PCOLCE2, PIGW, PIR, PLAC8, PLAU, PLD6, PLK2, POLD1, POLR3G, PPIF, PPP1R14A, PRTFDC1,
PSMB5, PTGR1, PTPN20, PTX3, RAD23A, RASGRP1, RASSF3, RFLNB, RGS20, RPL7L1, RRAD, RRM2, RSPO3, S100A3, S100P, SCARNA15, SEH1L, SERPINE1, SFN, SHMT2, SHTN1, SLC10A4, SLC38A6, SLC7A11, SNX10,
SOWAHC, SPANXA1, SPANXB1, SPANXC, SPP1, SPX, SRGN, SRXN1, STAT4, TALDO1, TDP2, TFRC, TGFB2, TIPIN, TKT, TM4SF20, TNFRSF10A, TNFRSF9, TREX2, TRIM16, TRIM47, TSPAN7, TTC7B, UBD, UBE2K,
UCHL1, UCK2, UPP1, VARS1, YRDC, ZNF165

Experiment: NFE2L2 KD HUMAN GSE38332 CREEDSID GENE 2212 DOWN
